# CPC018 A375 6H-geldanamycin-10.0

Organism: Homo sapiens
Source: Enrichr library LINCS L1000 Chem Pert
Set type: genes differentially expressed after treatment with a drug or compound
Resource: https://clue.io/

Up-regulated or higher (68):
ABHD2, ACP1, ADRA1A, ALDOB, AMZ2, APOOL, ASRGL1, ATP2B2, AURKA, BBLN, BSPRY, BTF3P11, C11orf71, C1orf56, C6orf62, CASKIN2, CCDC144A, CCL25, CDHR1, CFAP410, CHST5, CROCC, CRTAP, CYP51A1, DAP,
DICER1, DMWD, DTL, ENSA, EPAS1, EPN2, EPOR, ERG, FRS3, GDI2, GRID2, H2AC11, HCG4B, HSP90B1, HSPH1, IGHM, JUN, MNAT1, NFKBIB, NR0B1, NR0B2, NREP, OSER1, PAX8, PHGDH,
PLS1, POLG2, PRKAG2, PTK2B, RFX1, RITA1, SGSH, SLC14A2, SOX11, SPINK2, SRC, STIMATE, THAP11, TMEM258, TPM1, UBE2L6, UBE3B, ZNF586

Down-regulated or lower (31):
ADAMTS7, ADSL, AMDHD2, APPBP2, ARHGEF17, ATF1, CALU, CARMIL1, CDC25B, COIL, CTNNAL1, DAG1, DPP3, EBLN2, ECPAS, FOXG1, GNAS, H2BC8, HNRNPH3, HTR5A, IREB2, IRF1, KIAA0319L, KLF9, MACROH2A1,
POP4, PPIA, TALDO1, TANC2, TGOLN2, TMEM230
